BRD-K89537738
Homo sapiens, Harmonizome dataset LINCS L1000 CMAP Chemical Perturbation Consensus Signatures

Set type: small molecule perturbation
Association: gene-small molecule associations by differential expression of gene following small molecule perturbation
Measurement: gene expression by L1000 assay

Increased expression (343):
NME1 TUBB6 TMSB10 GRIA1 CRHR2 FRAS1 TSPO2 NCR2 DOC2A SLC22A14 DNASE1L2 FAM76A ODF1 SMPD2 IFNA21 OBSCN KCNK7 TSPAN32 PFKFB4 GDPD3 PRR34 COX5A SLC25A6 CYP2U1 B4GALNT1
CATSPERZ S100G TTC22 OLA1 FABP7 SIGLEC8 EBNA1BP2 CCT5 ADAM11 DRC4 TACR3 GPR173 GRM2 SCNN1B RASAL1 GFRA4 GJA3 KRT83 PHKG1 TREX2 HTR1D GRIN1 ENOPH1 IER5 VDAC1
ABCA4 HSD17B2 A4GNT KRT85 PXMP4 HOXB1 GJC2 ZBTB24 EMX1 CRYBG2 CD37 NECAB3 IFNB1 ARHGEF38 IFNA7 KSR1 RPS25 SSTR3 TGM3 MYO15B WWC1 TAF1C GPR75 PAX7 LAD1
NXPH3 C6orf15 CHRM4 PRELID3B FGF22 MYDGF OR2W1 SNCB GABBR2 TAS2R13 GAS8-AS1 OCM2 HIGD1A SLC35F6 MTDH KCNE2 ARHGDIG ELOVL1 ADAM20 KPLCE KRTAP5-8 UCN EZR GFUS CA7
APOL5 CLDN18 BICDL1 GJB4 TAFAZZIN CAV2 LRRC75B BARX2 ADGRB1 GPR15 CHRM5 PROP1 INE1 HPCAL4 HAUS7 BAZ1A ZNF440 KCNJ9 ASIC4 MDH2 AQP2 PSCA IFNA17 MRPL12 HS3ST2
POTEKP FRMD1 ECM1 SLURP1 GJB3 DIO2 SLC5A4 CAMKV PAICS ADAMTS12 SLC35D2 GPR31 HNF1B ADPRH PTGER1 CLN6 TMEM50A HTR1B OASL MST1 SMC4 PRAMEF11 TREM2 EDA2R IFNA4
PDCD1 MYOZ3 CTDSPL MDH1 THOC7 DHRS2 FRS3 SMARCA5 YIPF2 SLC10A2 CLDN17 INHA LUZP4 ZNF219 ZNRF4 OR2C1 MRPS16 ARTN DCHS2 WNT16 CDKN1A CST8 ENDOU DNAJA4 MYCNOS
FLRT1 MAS1 PRAMEF12 RASGRP2 RPL36 RGS6 SMCP OSBPL7 CBX8 MAP3K10 OVOL1 PMS2P5 MOB3B PGF MXRA7 KBTBD11 ALLC ZNF835 MBTD1 CACNG2 SERHL2 RPE65 KCNJ10 CLCN7 RECQL5
GRIK4 NPPB BET1L HTR3B PDHA2 ZNF3 CD1A NR2E1 LHCGR AGRN IL13 SEC14L2 CAPN3 SPTSSA HDAC11 VDAC2 NFIC SLC5A2 PCNP TECTA GPRIN2 RUNX3 VGLL1 SPMAP2 RGCC
BTNL8 HMBS DEF8 MCHR1 IFNA14 SLC17A7 EFNA2 MYO16 GSTP1 MMP24 KIR2DL1 EEF1D AKR1B10 DIPK2B ACAA2 AHCY XPO6 TPM1 GJA5 COL17A1 DSTN SH2D3A GPRC5A IL36A ADAP1
FUT3 TMSB4Y TAGLN2 PRSS50 ATP13A1 TRMU BOP1 FARP1 EIF3E TEX13B GLB1L2 RIMS2 ESRRA KLF6 SLC24A2 LYPLA1 ARHGEF16 SPAG8 OMG KANSL3 TFF2 RPS27L EMID1 KMT2D BMP4
H2AC14 GRPR PTK6 RHBDD3 ANXA3 FAM120A POM121L2 PDE6H SUPT20H SERPINB5 RRM1 HEATR6 EPHB6 LMO2 SLC7A5 ASMTL-AS1 DCAF4 SYN1 MAP3K19 SHC3 TTC9 RLBP1 LY6G6C VPS9D1 SDC1
RPS17 KCNQ2 EFCC1 HSD3B1 GUCY1B2 MAPK3 HRK SEC11A EMC8 SLBP BTBD18 PIN1P1 SLC45A2 RUSF1 PRRG3 ADAMTSL4 ATF6B DLST SNX5 MRC2 SPI1 INAVA MST1R CDS1 CPNE7
NPAP1 DGKQ CA6 ACTA2 DISC1 NPY6RP PLEC ARHGEF10 OR1F2P SLC6A20 FRMPD4 STARD7 GCM1 GNAI2 INPP5D SERPINB13 DOK3 HHLA1

Decreased expression (274):
RPS18, RPS10, NIN, MARK1, BTN2A2, CASC3, RPL32, PPIA, MYO1D, ADA, MCTP1, TRIM24, NR1H3, GNPDA1, IRGQ, UPF2, BTN3A2, ZNF232, DCAF1, WDR37, ENOX2, MCCC1, TFEC, TBCB, DRC9,
CCDC106, CDK12, MYLK, DDX52, KMT5B, DDHD2, PIK3C3, LASP1, GLT8D1, PLCB4, SPAG7, KIAA0586, TCEA2, HES1, PSMB9, GPATCH1, SYNRG, FBXO28, PHTF1, CXCL9, BTN3A3, FAM50B, DGLUCY, EXOSC10, ASAP2,
SRSF4, BTN2A1, IGF2R, DVL3, LIN37, BBS7, GOLGA1, ATP9A, RPH3AL, PLAGL2, BTN3A1, BEX3, SORBS2, DNAJC16, EPM2A, ITGB3, ARMH3, RIT1, IFT74, ZNF345, CYLD, SUMO1, SVIL, EXOC2, FAM149B1,
TXLNA, ZMYM6, UBE2J1, LRP6, ABCF1, PIAS4, SLC9D1, SYNE3, RNF34, IDO1, MANEA, TSC2, TRMT1L, PCDHA2, RPL7A, DHRS1, LANCL2, ACTR8, ZNF668, PDCD4, COBLL1, DESI1, SART3, RPL37A, WDR19,
RPAP3, GBP2, HOXC10, MSH3, NDUFS2, SELP, RAB1B, MEOX1, ATP5F1B, SV2C, MMP9, GLMN, GBP1, LGALS2, AIM2, TFF3, ARL3, MFAP1, GIMAP5, PSMB10, PNISR, PLAA, SLC4A1AP, IL7, DNAJC28,
RRAGD, PLTP, BRD8, NECAP1, COL14A1, TRIM27, TBC1D2B, S100PBP, HMGN5, BPTF, MAN1A2, GZMK, ZNF672, NUP205, CELA2B, BCL9, FIRRM, POLR1F, METTL22, PRDM4, WDR33, PHF21A, SMIM7, RNF41, CLIP3,
CALCOCO1, HMGCL, ZSWIM1, RAB26, NIT1, ZNF423, SCGN, PSMC5, HUS1, SMARCD1, RPL39, HARS2, OGFOD2, CD2, RIC8B, ZNF154, BRAF, FOXA1, RPAP2, DBT, PIK3R3, UBE2L6, STX8, INPP4A, ZNF175,
CEP63, RARS1, IRF1, IMPG1, ZNF302, ATP2B4, GGNBP2, RPL31, CAMTA1, DUSP22, SUOX, ECM2, APC, DHX16, NAP1L3, TENM4, CSTF2, CCN3, NDUFAF1, IFT27, CPA1, PYCR1, PITPNC1, TMPRSS15, JCHAIN,
RPS6KC1, CCL19, SIK2, QRICH1, FLOT1, HLA-E, PITRM1, PTP4A2, CEP70, WBP1L, SLC61A1, KIDINS220, ESYT1, GPN2, TOX3, DOCK4, ZBTB39, ELMO2, SRRM1, POLR3B, GPX3, CCPG1, ARL2, PAFAH1B1, MON2,
SOX11, JAK2, CCDC88C, TAP1, EIF4G3, CDYL, GINS3, MYL6, ASXL2, IFT56, UBE2D4, MROH9, INTS12, RPL27A, FEZ2, ATG4A, HS3ST1, CMKLR1, PNLIPRP2, MEST, PNLIP, FKBP15, RBM42, CAB39, ALX1,
FAM8A1, NCBP3, SPHK2, ENTPD7, ZFYVE26, NCOR1, MAPK9, INTS9, PEX14, ING3, ALDH18A1, PARL, DDAH2, CAMKMT, PPIP5K1, MORC1, DVL2, TMEM186, BEND5, TTLL1, RNF144A, APOBEC3B, EZH1, SEMA3D
